Organism: Homo sapiens
Source: Harmonizome dataset Tahoe Therapeutics Tahoe 100M Perturbation Atlas
Set type: drug perturbation
Association: gene-drug perturbation associations by differential expression of gene following drug perturbation
Measurement: gene expression by RNA-seq

Increased expression (100):
TXNRD1, AKAP12, TFPI2, SLC2A3, KPNA4, ERRFI1, POLR2A, PABPC1, WNK1, GRAMD1B, AHNAK, ADAR, GATAD2B, MARCHF4, RTN4, TM4SF1, EEF2, CAPZA1, TMEM41B, EEF1A1, CTTNBP2NL, PHLDA1, ZFAND3, CDK17, IGF2BP3,
RUSC2, EGR1, TPM3, GPHN, YWHAZ, PFDN2, ATP11A, SLC38A2, ICAM1, SMURF2, IPO7, OGA, ARID2, SPRED2, SRPK2, ADAM17, EIF4B, DDAH1, RNF145, PGK1, RASAL2, GSE1, TFDP2, NCAPD2, PRKRIP1,
SNRNP200, LOC112694756, RUNX1, JMJD1C, TJP1, MAP3K14, NFAT5, XPO1, DENR, SRGAP1, KDM7A, ERBIN, KCMF1, SRRM2, ATXN2L, PPME1, HNRNPA1, USP22, PUM1, FLOT1, UBAP2L, PFKFB3, ARL5B, ITGA2, CMIP,
NAMPT, MKI67, ELL2, BRD2, YES1, RB1CC1, MEF2D, KDM2A, PER1, PKM, RPLP1, PCNX1, RPL17-C18orf32, CDCP1, ATP5F1B, MIDEAS, PPP3R1, CCNL1, SINHCAF, ATXN2, EXOC6B, ARHGEF11, FBXO11, TEAD1, NFE2L2

Decreased expression (100):
- GAPDH (glyceraldehyde-3-phosphate dehydrogenase)
- ITPR2 (inositol 1,4,5-trisphosphate receptor type 2)
- RAD51B (RAD51 paralog B)
- YBX3 (Y-box binding protein 3)
- PTMA (prothymosin alpha)
- HMGA2 (high mobility group AT-hook 2)
- HSP90AB1 (heat shock protein 90 alpha family class B member 1)
- ATXN1 (ataxin 1)
- ZCCHC7 (zinc finger CCHC-type containing 7)
- ACTG1 (actin gamma 1)
- VIM (vimentin)
- HNRNPA2B1 (heterogeneous nuclear ribonucleoprotein A2/B1)
- AEBP2 (AE binding protein 2)
- AFF3 (ALF transcription elongation factor 3)
- KCNMA1 (potassium calcium-activated channel subfamily M alpha 1)
- HSP90B1 (heat shock protein 90 beta family member 1)
- TANC2 (tetratricopeptide repeat, ankyrin repeat and coiled-coil containing 2)
- IMMP2L (inner mitochondrial membrane peptidase subunit 2)
- TAS2R14 (taste 2 receptor member 14)
- SHANK2 (SH3 and multiple ankyrin repeat domains 2)
- HSPA5 (heat shock protein family A (Hsp70) member 5)
- VCL (vinculin)
- HSP90AA1 (heat shock protein 90 alpha family class A member 1)
- GBE1 (1,4-alpha-glucan branching enzyme 1)
- PRH1 (proline rich protein HaeIII subfamily 1)
- TMSB10 (thymosin beta 10)
- MTHFD1L (methylenetetrahydrofolate dehydrogenase (NADP+ dependent) 1 like)
- EGFR (epidermal growth factor receptor)
- TPT1 (tumor protein, translationally-controlled 1)
- RYR3 (ryanodine receptor 3)
- NCOA7 (nuclear receptor coactivator 7)
- ZBTB20 (zinc finger and BTB domain containing 20)
- HLA-B (major histocompatibility complex, class I, B)
- IFI6 (interferon alpha inducible protein 6)
- EXOC4 (exocyst complex component 4)
- NAP1L1 (nucleosome assembly protein 1 like 1)
- RPS3 (ribosomal protein S3)
- YWHAB (tyrosine 3-monooxygenase/tryptophan 5-monooxygenase activation protein beta)
- POTEF (POTE ankyrin domain family member F)
- IFIH1 (interferon induced with helicase C domain 1)
- RNF213 (ring finger protein 213)
- WNT2B (Wnt family member 2B)
- PRELID2 (PRELI domain containing 2)
- S100A10 (S100 calcium binding protein A10)
- PDLIM5 (PDZ and LIM domain 5)
- NLGN1 (neuroligin 1)
- HNRNPC (heterogeneous nuclear ribonucleoprotein C)
- PDE10A (phosphodiesterase 10A)
- FMN1 (formin 1)
- TOP2A (DNA topoisomerase II alpha)
- TRA2A (transformer 2 alpha homolog)
- FNDC3B (fibronectin type III domain containing 3B)
- INTS6 (integrator complex subunit 6)
- LDHA (lactate dehydrogenase A)
- CALD1 (caldesmon 1)
- RPS21 (ribosomal protein S21)
- PTPRN2 (protein tyrosine phosphatase receptor type N2)
- ST3GAL3 (ST3 beta-galactoside alpha-2,3-sialyltransferase 3)
- STYK1 (STY kinase 1)
- PPP6R3 (protein phosphatase 6 regulatory subunit 3)
- GPATCH2L (G-patch domain containing 2 like)
- CALM2 (calmodulin 2)
- PATJ (PATJ crumbs cell polarity complex component)
- NUCKS1 (nuclear casein kinase and cyclin dependent kinase substrate 1)
- EIF2AK2 (eukaryotic translation initiation factor 2 alpha kinase 2)
- ASAP1 (ArfGAP with SH3 domain, ankyrin repeat and PH domain 1)
- USP34 (ubiquitin specific peptidase 34)
- MYOF (myoferlin)
- OSMR (oncostatin M receptor)
- SLC60A2 (solute carrier family 60 member 2)
- HDAC8 (histone deacetylase 8)
- WSB1 (WD repeat and SOCS box containing 1)
- RPS8 (ribosomal protein S8)
- PHLDB2 (pleckstrin homology like domain family B member 2)
- FMNL2 (formin like 2)
- GOLGB1 (golgin B1)
- SUPT3H (SPT3 homolog, SAGA and STAGA complex component)
- AGAP1 (ArfGAP with GTPase domain, ankyrin repeat and PH domain 1)
- AP3B1 (adaptor related protein complex 3 subunit beta 1)
- UBE2E2 (ubiquitin conjugating enzyme E2 E2)
- TRMT11 (tRNA methyltransferase 11)
- ARB2A (ARB2 cotranscriptional regulator A)
- EHBP1 (EH domain binding protein 1)
- NABP1 (nucleic acid binding protein 1)
- ATP2B1 (ATPase plasma membrane Ca2+ transporting 1)
- ROBO1 (roundabout guidance receptor 1)
- SDK1 (sidekick cell adhesion molecule 1)
- ATRX (ATRX chromatin remodeler)
- NHS (NHS actin remodeling regulator)
- RIMS2 (regulating synaptic membrane exocytosis 2)
- KCNQ5 (potassium voltage-gated channel subfamily Q member 5)
- MBD5 (methyl-CpG binding domain protein 5)
- MCTP1 (multiple C2 and transmembrane domain containing 1)
- DNAH14 (dynein axonemal heavy chain 14)
- MT2A (metallothionein 2A)
- DENND1A (DENN domain containing 1A)
- CACNA2D1 (calcium voltage-gated channel auxiliary subunit alpha2delta 1)
- DPH6 (diphthamine biosynthesis 6)
- PLSCR1 (phospholipid scramblase 1)
- RSF1 (remodeling and spacing factor 1)

Gene set: Hexylresorcinol_NCI-H23
Hexylresorcinol perturbation in NCI-H23 cell line (Tahoe Therapeutics)
